# Cell-essential genes in HCC1143

Organism: Homo sapiens
Source: BioGRID ORCS
Library: Avana (CRISPRn, knockout, Cas9)
Format: Pool, negative selection
Genes scored: 17670
Analysis: CERES
Hit criterion: Score.2 (FDR) < 0.05
Study: Meyers RM (2017), PMID 29083409

To identify gene hits at an FDR < 0.05, ORCS estimated FDRs for the CERES Avana dataset using customized gold-standard positive and negative sets of genes. The custom positive set included genes essential in at least 90% of cell lines in both the CERES Avana dataset (PMID:29083409) and the 10 lines included in Bertomeu et al. (PMID:29038160). The custom negative set included genes essential in zero cell lines from one of the two datasets and in <=10% of the other dataset.

Hits (1742):
PSMB3, POLR2J, SNRPD1, SMU1, PSMD7, POLR3A, PSMA3, EIF2S1, TBC1D3C, RAN, POLR1C, CHEK1, PSMA1, CCT3, SARS1, PSMD14, DYNLRB1, PPWD1, SS18L2, ETF1, VPS25, SNRPF, ATP6V1B2, CHAF1B, KPNB1,
YRDC, AARS1, POLR2L, SNRNP200, DPAGT1, NCAPD3, GINS2, EEF2, MAK16, BUB3, YARS1, RUVBL1, PHF5A, POLD3, CDC123, RRM2, PAFAH1B1, WDR82, SEC13, PPP2R1A, CPSF4, KIF11, BUB1B, INTS11, PSMA6,
ANKLE2, NEDD1, RPS6, PSMD13, CNOT3, ALG11, RFC2, LSM2, AIRIM, XAB2, RPL12, ATP6V1F, SBDS, RFC3, TUBB, POLR2E, ESPL1, CDK7, DDB1, LYRM4, PFDN2, NUDT21, UTP4, PRPF8, BUD31,
PRPF19, MMS22L, DTYMK, PRPF31, PSMD3, KARS1, RBM22, WDR18, VCP, NEDD8, RNGTT, RPL11, H3C15, TRMT112, ATP6V0C, SAE1, RPL18, HSPA9, SNAPC3, POLR3B, SF3B3, SNAPC5, SF3A1, TXN, TOP2A,
DBR1, PSMA2, HYOU1, XPO1, HNRNPK, TBC1D3H, SUPT6H, WEE1, TUBG1, RPP21, RPL4, TRAPPC3, EIF4A1, SNRPA1, SPC24, RPL19, CDC45, PSMB5, RPL23, NIP7, RBM14, BUD23, SYS1, GUK1, RPS29,
UTP15, CLNS1A, FARSB, RPS11, CENPN, UBE2N, ZPR1, PRELID1, NSF, CIAO1, PPP2CA, TRNT1, TONSL, BRF2, PSMA5, LRR1, SNRPB, CDK1, ATP6V1G1, RRM1, RPL37, ACTR1A, TARS1, SOD1, YJU2,
SRSF2, DNAJC17, RUVBL2, DDX49, ANAPC11, RPS20, POLE, SF3B4, UBR4, MED8, POLR1A, TRRAP, ARIH1, ATP1A1, CRCP, OSGEP, SF1, ARL2, CDC27, NELFB, IARS1, UBTF, CDC5L, SNRPD2, PSMD6,
PRELID3B, RPLP2, PSMB4, MCM7, PRC1, COPB1, TRIAP1, NCBP2, CLTC, COPS6, SRP54, DONSON, INTS9, PRPF6, CENATAC, RABGGTB, GGPS1, POLR2C, TRAPPC4, WDR43, NOL10, RNPC3, PCNA, WBP11, SNW1,
LUC7L3, CWC22, COPB2, UBL5, ARCN1, RPL27, RPS13, POLR3K, INTS3, PSMD4, CDC16, DDX55, RPA1, DDX54, METTL16, THOC7, MAD2L2, COPG1, DHX15, GPN2, POLR2I, PLK1, RABGGTA, KIF18A, POP5,
PPP1R8, CCT4, MCM2, CHMP6, LSM8, FOXD4, ERH, SLU7, PELP1, EIF5, MTREX, ATP2A2, USP36, MVK, XPO5, RACGAP1, PCBP2, DYNC1I2, POLR2A, MTBP, DHDDS, DDX23, METTL14, TTC27, PMPCA,
CHMP2A, RRP12, CDCA8, LSM7, DDX10, RSL24D1, POLR3H, CARS1, CCNA2, PSMA7, RACK1, TXNL4A, TAF6, PSMD11, CDIPT, GPN1, NUP43, RIC1, CIAO3, PSMG4, SF3B1, SNU13, PRPF38A, RPL24, RBM8A,
USP5, RAE1, SRSF3, DHX37, SF3A2, SNAPC1, MRPL21, CDC6, SDE2, NUF2, U2AF1, COPA, GAPDH, NUP93, RPA2, CHCHD4, RPS16, WDR55, BORA, INTS1, TIMELESS, NAA50, HDAC3, SRSF7, PPP1R12A,
EIF3CL, SNRPE, YARS2, RAD9A, MASTL, SPC25, ATP6V0B, MARS1, ACTL6A, ZMAT2, RCL1, VMA22, SF3B5, FAU, POLR2D, EXOSC8, BIRC5, SNRNP25, NCAPG, PCF11, ATP6V1A, SCAP, SLC39A7, NARS1, DCTN5,
SFPQ, NFS1, RPL7, SSU72, PRIM1, DUT, CDC20, NDOR1, RPN1, KANSL3, TANGO6, ALG1, MMS19, RPLP0, TRAIP, TAF1C, EIF1AD, SART3, PSMA4, PPIL1, CKAP5, SUPV3L1, CDC7, PPP1R10, LONP1,
ANKRD20A2P, IMP4, DHX8, ILF3, CHD4, NOP58, HNRNPH1, RPL10A, UPF1, AFG2B, RPL9, DTL, NIFK, TOMM22, CENPK, ACO2, RPS9, CDT1, ZCRB1, SF3B2, RPL17, PMPCB, GARS1, POLR2B, PDRG1,
ECD, NUP85, ANAPC4, TIMM10, WDR77, CTCF, UBE2M, NAT10, CPSF1, NUP133, MARS2, TUT1, CLP1, SPOUT1, CPSF3, GSPT1, NAE1, PRMT1, RPS25, FBL, ORC6, XRCC6, PSMC5, SNRPG, RPL18A,
NCBP1, HAUS5, NACA, CDC23, RPS28, SRSF11, RPL32, TAMM41, ZBTB11, TRAPPC11, POLR1H, UQCRH, TOP3A, CENPW, ELP6, FAM25G, SMC2, TUBGCP4, PRMT5, WDR5, RPL14, RBBP6, INTS4, PSMB6, RCC1,
CSE1L, WNK1, VPS41, TBCB, TXNRD1, CAPZB, CIAO2B, SHQ1, DYNC1H1, MRPL43, HNRNPC, RPL7A, PDCD11, NAA15, ARMC7, SNRPC, NCAPH2, ZNHIT2, GTF2A2, SMC3, KRABD5, ECT2, DCTN6, URB1, MED11,
SACM1L, RPA3, SNF8, WDR74, INCENP, WDR7, POLE2, SMG6, PRPF38B, BANP, TRAPPC1, POLR1B, HINFP, RPL31, BMS1, BCL2L1, AFG3L2, PPA1, NCAPG2, SBNO1, EIF4A3, SRBD1, LSM6, ELP5, RSL1D1,
CHAF1A, SYMPK, ROMO1, CCNB1, RPS24, DDX42, DNM2, ISY1, PCBP1, PCID2, JAZF1, FARS2, ELOB, GTF2B, ALG14, EIF3B, FCF1, CUL1, WDHD1, EFTUD2, CSTF1, TIMM13, SOD2, TUBA1C, CNIH4,
GINS4, TUBGCP5, PFDN6, MIS18A, ALDOA, MYC, MRPS21, NUP205, ZNF492, NOP2, PAK1IP1, HNRNPM, CFAP20, RBM48, ATP5F1B, ABCE1, IK, PTPN23, MCM6, XRCC3, MFN2, EIF2B2, SNRNP70, PSMD1, MED17,
DDX47, SEC61A1, HARS1, KCMF1, RPL3, BYSL, CCT8, CDK9, SNAPC2, EIF3G, NUS1, SNRNP35, RBM19, RPP40, U2SURP, ANAPC2, PGS1, ISCU, COG3, PDAP1, ILF2, RAD51, CHERP, EIF3A, SRSF10,
ZNF830, DHX16, HSPE1, TARDBP, EXOSC2, TMA16, RAD17, NPLOC4, RBM25, PPP1R7, PLK4, EIF4G2, LTO1, CDC37, QARS1, MRPL39, CHORDC1, TNPO3, U2AF2, NOC4L, NOP10, MRPL45, RPAP1, SAP18, SF3B6,
COPS8, PSMB2, RBM28, HAUS1, POLD1, EIF2B3, UBA2, RPL35, PWP2, NUTF2, SEM1, MED30, NOC3L, LSM3, ZMAT5, RPP14, MRPL33, DNAJC11, SON, SASS6, PTCD3, VPS18, TIMM44, TIMM17A, PLRG1,
MAD2L1, SART1, PAXBP1, PDCD2, POLR1E, RNF168, LARS2, ST20-MTHFS, PMF1, PKMYT1, TUBGCP2, MCM5, RPS15A, RFC5, PRORP, DDX18, SRRM1, PPP6C, H2BC11, KIF23, KRR1, NDUFS5, MTOR, PAM16, PHB2,
MTPAP, ANAPC1, RPS8, SENP6, RPP30, CSNK2B, TSPYL5, GEMIN6, WARS1, PSMB1, NHLRC2, SRP72, GPN3, LETM1, SEH1L, PSMB7, DDX6, SSRP1, CSTF3, NSMCE1, MED22, RBBP4, FNTB, SRSF1, PUF60,
NDC80, RBBP5, XRCC2, INTS5, ALG2, CCAR1, PPP1R11, PFN1, OIP5, SF3A3, HIRA, TPI1, DHX33, CPSF2, RPAIN, SKIC8, ELP3, RFT1, SAP30BP, SGO1, CEP131, GEMIN5, POLA2, TEN1, WDR75,
CHMP5, MED4, TARS2, CYCS, RPS14, HAUS6, CDC42, UTP20, ARF1, EIF2B1, TSR1, RTCB, ANAPC15, SPCS3, EXOSC6, DAD1, SNRNP40, YJU2B, PRRC2A, H2AX, MED26, THAP1, GINS1, GTPBP4, ORC5,
RBM17, AURKB, TINF2, PPP2R2A, MRPL49, LCE1C, HSPA5, CCND1, RNF8, GRB2, PPP4C, CFAP298, RPL38, CTNNBL1, ADSL, WDR3, AP2S1, EIF4E, EXOSC7, HSPD1, ALG1L1P, VMP1, TRAF2, COPS4, SETD1A,
ACTR8, ATP5F1E, DENR, ATP5F1D, MRTO4, POTEG, PABPN1, ACTR2, UBE2I, VMA12, ACTR6, BANF1, NLE1, RPL15, DDX41, MFAP1, WDR12, DDX11, IARS2, TOP1, UBA3, SPCS2, PPP1CA, SMC4, REXO2,
POLR3F, 729574, PSMG3, TOMM40, RPL8, STX5, XRN2, DARS1, TPX2, MNAT1, PIK3C3, NOL9, ATP6V1D, PSMC3, EIF3D, MRPL16, VPS4B, INTS14, URI1, POLR3D, RPS2, RPS17, PSMG1, COPZ1, RANGAP1,
MRPL10, EEF1A1, RAD51D, RPL5, NVL, MPHOSPH10, IPO9, MRPL18, EIF4B, MIS18BP1, NMD3, MRPS6, RBMXL1, CTPS1, SRP14, ELAC2, UBE2D3, RBM39, LSM5, MAT2A, PYM1, MIS12, COASY, SLC35B1, PHB1,
CIAPIN1, RPS27A, TICAM2, HNRNPL, VRK1, NRBP1, FDPS, OSTC, CTDP1, NRF1, AGAP6, BCLAF1, TBCA, RBM33, FBXO5, TTI2, PRPF40A, VPS33A, CCT2, SYF2, SNRNP27, ATRIP, PMVK, EFL1, RTTN,
NOP56, TRAPPC8, IPO11, UTP3, RPS19, CRNKL1, H2BC4, PRPF3, POLR2K, MCM3AP, ZNG1B, MRPL57, PNPT1, CFLAR, IMP3, GTF2H1, SRPRA, RPS3A, EXOC2, MOG, TLN1, PPARGC1B, MRPS23, WDR73, ELP1,
UBE2L3, ABCF1, HMGCS1, NUP160, RPL23A, MRPS14, TBCC, TUBGCP6, CHMP7, ATP5ME, PRPF4, TRAPPC5, ZBTB35, RNPS1, RARS2, VARS1, PFDN1, INTS7, GMPPB, ZNF207, FARSA, RPL26, EARS2, KAT8, NSMCE3,
VPS51, NXF1, PELO, HGS, PSMC1, MCM3, YKT6, MRPL12, RPS18, RPE, GNL3, EIF3I, CHCHD1, DDX51, DDX56, MAGOH, PSME1, HJURP, GNL2, GPS1, NFYC, GTF2E2, MED1, CHMP3, GTF2E1,
TERF2, SPRTN, MVD, SUGP1, DCPS, AQR, ARFRP1, AFG2A, TCP1, NUP98, SUPT5H, MRE11, EPRS1, THAP11, VIRMA, FDXR, RAB7A, DNAJC9, TMEM258, IFITM2, TICRR, PDCD6IP, NOP16, EXOSC4, POLD2,
RAB6A, MRPL41, H2AC13, CACTIN, TXNL4B, CMPK1, TYMS, ATF4, SNIP1, MARCHF5, DHPS, MYO1H, H2BC13, RPN2, STARD7, CYC1, TFRC, MCL1, LARS1, RNMT, ZNF559, NAA35, ATP5MF, DHX9, HSPE1-MOB4,
DMAP1, EIF6, RRP1, GINS3, LRPPRC, THOC6, NUP214, RMP64, FMC1-LUC7L2, TBC1D3B, MCM4, RAD51C, GBF1, TMED7, SRP68, GMNN, AGAP5, POLR2G, NDUFB6, CDCA5, PYROXD1, PREB, UTP18, LSG1, VPS52,
ZC3H8, PRKRIP1, PPIH, NPAT, PSMD12, UFD1, POLR2F, NUDC, MED18, DIS3, PPIE, NOP14, THG1L, CWC27, SNAPC4, RPL13, CTR9, DMAC1, DDX20, GRPEL1, CENPA, NUP62, YBX1, RRN3, KRTAP5-7,
KLC2, FAM86B1, PFDN5, PPAN, ATP6V1E1, TOPBP1, PSMG2, QRSL1, AURKA, RMI1, RGPD6, ALG8, MRPL4, UNC50, GMPS, MEPCE, ETFB, AP2M1, PPIL4, DCTN3, RIOK2, TUBGCP3, DAP3, NBPF3, GTF3C5,
ATR, GTF3C6, CENPC, XRCC5, POLR3E, CBX1, RPAP2, SNAP23, NBEAL1, TOMM20, LCMT1, MRPS11, ADRM1, CINP, CLPB, SLC25A3, MRPS25, MRPL53, DPH3, MRPL34, VEZT, KRI1, AHCY, VPS13D, IMPDH2,
PKM, USPL1, SEC61G, RNASEH2C, RPL27A, CEP43, POLR1F, TIMM9, COX7C, ERCC2, SAP130, ANKRD49, MRPS35, TWNK, GGNBP2, OVOL2, SMARCE1, GNB1L, PC, SMG5, KIN, NDUFAF8, CMTR1, SDHD, DDX19B,
PLA2G10, KDM2A, TAF5, UROD, EXOSC5, AQP7, NDUFAF3, RBM18, HMGN2, STN1, SLC7A6OS, OR8D1, HYPK, POLR3C, GTF3A, NDC1, EBNA1BP2, EIF3M, RPTOR, AK6, EEF1G, NUP88, DHFR, CNOT1, SOX9,
NUDT4, H2BC14, AARS2, INTS12, DCTN2, MRPS16, MRPS10, COQ4, CWC25, SPDYE1, CCNH, KIF14, TAF1D, NRDE2, MRPL55, NOB1, HEMK2, ARID3A, IFITM3, TUBA1B, NUCB1, FAF2, DNAJC8, SMNDC1, ORC1,
INTS10, GPHRA, BRD4, HECTD1, SUPT16H, HAUS3, SPATA31A6, NELFE, GTF3C2, SMG1, SEPHS2, WDR70, SPDYE2, UBAP1, MRPS18B, NCAPH, MRPL23, EEF1B2, UQCRC2, DSCR4, STX18, RPS3, AHCTF1, KNL1, FOSL1,
EP400, UFM1, NUP35, SIN3A, PTPA, RNF5, TTI1, RPS23, NUBP2, EMC3, EEF2KMT, COPS3, RBAK-RBAKDN, ELL, TP53, GSDMA, ZNF468, PGAM1, UPF2, NSA2, RPL28, ANAPC10, RPL36AL, TSEN2, LRRC37A3,
PGD, DNAAF10, ZFP90, TTK, PDE12, SLC25A26, OR2T3, RUMY2, EXOC4, MTRNR2L1, NCAPD2, RAD21, HAMP, ARRB1, ACTR1B, NOL7, RCC1L, EPN3, MRPL15, MICB, SLC25A10, PPP2R3C, TAF1B, MED9, MBTPS1,
EIF2B4, DOLK, FRG2C, SUGT1, H2BC6, PTPMT1, ZNF676, RPS7, RPS15, TBCD, ISCA2, NAPA, EXOSC10, BAP1, MED6, MRPL14, PET117, HAX1, DDX19A, OR5K2, SMG7, MRPL32, TRIP13, ZC3H18, DBF4,
SNUPN, USP8, SDHC, SARNP, WWTR1, CRACD, PPP1R2, IPO13, NAA25, TNNT2, GTF2F2, ATP5PB, TIPIN, GTF2H4, SKA3, TPT1, NDUFS8, DDX24, PNN, NOL6, ARF4, XRN1, KANSL1, SCFD1, NPIPA5,
THOC5, HARS2, GRSF1, COPS5, RIOK1, MIPEP, H2AC20, JMJD6, INS, GOLGA8K, EMC7, NDUFA2, IPO7, EIF3E, ALYREF, PGM3, RSRC2, EXOSC3, HLA-C, HEATR1, PDPK1, THOC1, PSMC6, VPS37A, RPUSD4,
COPE, HAUS8, CD2BP2, ZNHIT6, UBR5, TMED8, OR4C6, OR2T4, BRAT1, RPL37A, LURAP1L, ZFP69B, UBE2C, SSBP1, RANBP2, ANAPC5, C19orf53, KRT10, RPL34, RPL36, MZT1, NDUFB7, CWF19L2, PAF1, JHY,
TEDC1, LRRC37B, UQCRFS1, GFM1, MTG2, RFC4, OR1J1, GOLGA6A, PWP1, EIF5B, MRPL46, OR10C1, NSUN4, METTL3, CENPH, DRAP1, NDUFB3, PSMD8, RGP1, CCT6A, GTF2H2C, MAD2L1BP, BRIX1, RPS5, RPF2,
MRPL35, SMN2, BRCA2, SSBP3, TCOF1, HERC2, ADAM23, PPME1, ZNF763, RPL6, SET, OR4F4, TRNAU1AP, RTRAF, VPS28, KMT2D, COA7, TSG101, WBP1L, NELFA, CHMP4B, SOCS3, PSD4, MAU2, CHGA,
CIT, MED20, TNPO1, H2AC8, RRP9, CRLS1, POLG, SDHAF2, MRPS31, MTX2, DDX59, DXO, RNASEH2A, FBLIM1, GPAT2, GALP, STAMBP, SRRM4, NAA20, PSMC2, BUD13, ESS2, ATP5MG, SYT1, MRPS34,
FEN1, FOXRED1, AASDHPPT, KDM8, OTOP1, TELO2, SMC5, TSFM, NHP2, NPIPA1, TAF8, METTL1, ARPC3, RPL41, MRPS24, LSM4, GJA3, HMGA1, MRPS9, ATP5F1C, HAUS4, NMT1, C6orf15, NUCKS1, DDOST,
SPDL1, NUP155, SMC6, C1QBP, SRRM2, CCDC86, RRP15, SMARCA5, MRPL27, GOSR2, MDN1, SDAD1, UTP6, KANSL2, FIP1L1, DPY19L2, H2AC12, CLASRP, SSR2, RPL17-C18orf32, TMEM165, FNBP4, WDR24, ESF1, GEMIN4,
ERBB2, TPR, WDR46, TRIT1, DDX39B, NUP153, NPM1, BAG6, H2AZ1, PPY, H3-3A, VARS2, USP7, NOM1, AAAS, RPLP1, DR1, THOC3, TERF1, COX5A, XYLT2, POLRMT, OR1E2, CCNK, ZSCAN20,
ZNF816-ZNF321P, NUBP1, TIMM23, CFD, RARS1, TRMT5, PCNX3, FAM32A, SNRPD3, TFAM, MRPL17, TUBB8, MRPL47, C4A, ZNF33B, CNOT9, RBBP8, CDAN1, YPEL5, PACS1, SLC35B2, ERCC3, SRP9, CAP1, LSM10,
ZNF574, CDC73, ERICH6B, KRT18, UQCC2, NDE1, RPS12, DHX30, OGA, LINC03124, CARS2, HUS1, ATP13A1, NOLC1, PI4KA, MUCL3, DCTN4, NOL11, DDX52, BTBD9, CS, ACTG1, EMC1, BAK1, SPAG5,
ABT1, TAF7, STUB1, KCNC3, OR4N2, ZW10, SLC26A8, GRWD1, PPA2, NKAPD1, PGPEP1, PTCD1, OR8A1, MRM2, SEC62, TP53RK, MOCS3, MCMBP, NDUFS2, MYH9, NDUFC2, CUL7, SURF6, PSMD2, SGF29,
CXCL14, SRRT, COG1, COX5B, AIF1, ATP5F1A, PRDM10, BRMS1, OR7D4, DNAJC19, FNTA, TTC4, ZFP57, TNXB, BTG1, SARS2, BUB1, CDK2, GGTLC2, TEX10, STRN, GTF2H2, NFATC2IP, ORC3, DSN1,
ZRANB2, GATC, GLE1, TRIM10, ZDHHC17, RTF1, FASTKD5, CCDC51, LIMS1, NDUFA8, CPSF6, NCKAP1, FAHD2A, H2AC6, NDUFA11, EXOSC1, BHMT2, COX6A1, CFDP1, CRKL, ELP2, GTF2H3, NBAS, WDR26, MRPL54,
FRG2, TFB2M, H2AC7, CMKLR1, PABPC1, ZNG1C, BRCA1, DICER1, TIMM29, AIP, FAAP100, NOTCH2NLA, OST4, CNN2, RHOQ, MRPS18C, PTPN11, RPS27, RPRD1B, PLAA, SSB, WDR33, SLF1, PPP1R15B, TUBA3D,
RAC1, NDUFB2, NDUFB4, TGFB1I1, SGPP1, WDR83OS, NELFCD, SUMO2, OR51E1, NDUFS1, POLG2, TRIM49C, NDUFB10, ZNHIT1, PHAX, ZNF317, BCS1L, PRAMEF17, TWF1, YAE1, ANKRD36, UBC, RINT1, EXOC1, MRPL9,
ACSL3, BRIP1, ACIN1, TNNT1, LST1, PSMD9, FCGR1BP, NUP58, EXOSC9, DNM1L, KIF18B, MRPS7, VCPIP1, METTL17, RNF14, SDC1, MRPL30, PDE4DIP, KTI12, NSRP1, NDUFAB1, COX6C, MDC1, ZNF254, COX17,
RNF20, TEX2, MKRN1, TMEM170B, YEATS4, USP35, FBXO42, DNAJA1, VPS54, TBL1XR1, FOXM1, MRPL28, GRAMD1A, STRIP1, UQCRC1, GFPT1, NDUFA6, CBLL1, PPIA, KAT5, CACNB3, NPEPPS, CEBPZ, LTV1, ZNF14,
SLC7A8, PCDH1, ZBTB17, CRYAB, ANKRD52, NDUFV1, ZNHIT3, SNRNP48, CFL1, PPIL2, SYNCRIP, THAP12, CCDC59, UAP1, OTUB1, MRPL38, POGZ, FAM133B, PDCD6, RPL7L1, ANAPC13, UBA5, NDUFAF7, CA9, CEP192,
OR1D2, CFB, IHO1, LTBP3, RTF2, AIDA, MRPL2, VPS37C, COG2, INTS15, WBP1, MRPS18A, H3C13, TMSB10, MRPS22, PSORS1C2, CYFIP1, STIL, SPTLC1, CUL3, MRPS27, TUBA1A, RPSA, TFAP4, CCDC174,
SMAGP, AATF, CYS1, LEMD2, ZNF506, RRAGD, MRPS5, PTBP1, PRAMEF5, ZNF217, TRPM7, SEC63, YJEFN3, CCT5, CEPT1, MRGBP, MTRNR2L8

Cells: HCC1143 (Breast Cancer Cell Line)
Setup: Timecourse, 21 Days
Phenotype: cell proliferation
